BRD-K37687095_AZD-8330_HS578T_24_h_0.37_um
Homo sapiens, Harmonizome dataset LINCS L1000 CMAP Signatures of Differentially Expressed Genes for Small Molecules

Set type: small molecule perturbation
Association: gene-small molecule associations by differential expression of gene following small molecule perturbation
Measurement: gene expression by L1000 assay

Increased expression (108):
- HSPB8 (heat shock protein family B (small) member 8)
- PDZK1IP1 (PDZK1 interacting protein 1)
- RPL27A (ribosomal protein L27a)
- GREM1 (gremlin 1, DAN family BMP antagonist)
- CYB5R1 (cytochrome b5 reductase 1)
- HMOX1 (heme oxygenase 1)
- SCD (stearoyl-CoA desaturase)
- CX3CR1 (C-X3-C motif chemokine receptor 1)
- CST3 (cystatin C)
- NFKBIA (NFKB inhibitor alpha)
- SCGB2A2 (secretoglobin family 2A member 2)
- CA12 (carbonic anhydrase 12)
- ME1 (malic enzyme 1)
- EXOSC4 (exosome component 4)
- MYH10 (myosin heavy chain 10)
- MBNL2 (muscleblind like splicing regulator 2)
- GAS1 (growth arrest specific 1)
- TFF3 (trefoil factor 3)
- CRYAB (crystallin alpha B)
- REEP1 (receptor accessory protein 1)
- KRT14 (keratin 14)
- WFDC2 (WAP four-disulfide core domain 2)
- RNF144A (ring finger protein 144A)
- LIMS1 (LIM zinc finger domain containing 1)
- IFITM1 (interferon induced transmembrane protein 1)
- CDKN1C (cyclin dependent kinase inhibitor 1C)
- ADA (adenosine deaminase)
- NNMT (nicotinamide N-methyltransferase)
- TPD52L1 (TPD52 like 1)
- DCN (decorin)
- TP53I3 (tumor protein p53 inducible protein 3)
- SCNN1A (sodium channel epithelial 1 subunit alpha)
- SLC25A4 (solute carrier family 25 member 4)
- YPEL5 (yippee like 5)
- PI3 (peptidase inhibitor 3)
- CRISPLD2 (cysteine rich secretory protein LCCL domain containing 2)
- ASPN (asporin)
- HSBP1 (heat shock factor binding protein 1)
- CLU (clusterin)
- RCAN1 (regulator of calcineurin 1)
- TSC22D3 (TSC22 domain family member 3)
- DUSP1 (dual specificity phosphatase 1)
- GLS (glutaminase)
- IL32 (interleukin 32)
- STK26 (serine/threonine kinase 26)
- KDM5B (lysine demethylase 5B)
- CHST12 (carbohydrate sulfotransferase 12)
- SLC1A4 (solute carrier family 1 member 4)
- CFB (complement factor B)
- SULF1 (sulfatase 1)
- AQP1 (aquaporin 1 (Colton blood group))
- DSE (dermatan sulfate epimerase)
- H2AC6 (H2A clustered histone 6)
- S100A9 (S100 calcium binding protein A9)
- HBB (hemoglobin subunit beta)
- IER3 (immediate early response 3)
- BAMBI (BMP and activin membrane bound inhibitor)
- TTC39A (tetratricopeptide repeat domain 39A)
- STOM (stomatin)
- CD58 (CD58 molecule)
- PALLD (palladin, cytoskeletal associated protein)
- GADD45B (growth arrest and DNA damage inducible beta)
- COL10A1 (collagen type X alpha 1 chain)
- COL11A1 (collagen type XI alpha 1 chain)
- IFI27 (interferon alpha inducible protein 27)
- XIST (X inactive specific transcript)
- ATP9A (ATPase phospholipid transporting 9A)
- VLDLR (very low density lipoprotein receptor)
- PTN (pleiotrophin)
- HBD (hemoglobin subunit delta)
- S100A8 (S100 calcium binding protein A8)
- TFF1 (trefoil factor 1)
- ATP1B1 (ATPase Na+/K+ transporting subunit beta 1)
- NUPR1 (nuclear protein 1, transcriptional regulator)
- SC5D (sterol-C5-desaturase)
- DDR1 (discoidin domain receptor tyrosine kinase 1)
- SELENOP (selenoprotein P)
- VCAN (versican)
- GSN (gelsolin)
- FAM117A (family with sequence similarity 117 member A)
- BEX4 (brain expressed X-linked 4)
- EFNA1 (ephrin A1)
- CRIP1 (cysteine rich protein 1)
- PPBP (pro-platelet basic protein)
- CSRP1 (cysteine and glycine rich protein 1)
- FERMT2 (FERM domain containing kindlin 2)
- SLC39A8 (solute carrier family 39 member 8)
- PKIG (cAMP-dependent protein kinase inhibitor gamma)
- MFAP5 (microfibril associated protein 5)
- PDIA5 (protein disulfide isomerase family A member 5)
- SLC26A2 (solute carrier family 26 member 2)
- SOX4 (SRY-box transcription factor 4)
- LCN2 (lipocalin 2)
- CNN1 (calponin 1)
- JAM3 (junctional adhesion molecule 3)
- SLC1A1 (solute carrier family 1 member 1)
- SERPINB1 (serpin family B member 1)
- 1060P11.3
- RCN1 (reticulocalbin 1)
- LPIN1 (lipin 1)
- RPL38 (ribosomal protein L38)
- FBN1 (fibrillin 1)
- QPRT (quinolinate phosphoribosyltransferase)
- RHOQ (ras homolog family member Q)
- CSRP2 (cysteine and glycine rich protein 2)
- NDRG1 (N-myc downstream regulated 1)
- CDKN1A (cyclin dependent kinase inhibitor 1A)
- VAV3 (vav guanine nucleotide exchange factor 3)

Decreased expression (105):
DNAJC9, CENPU, MCM7, ANPEP, KIF18B, MCM4, SPRY2, SPRED2, NRP1, MCM3, HMGA1, DTL, EGR2, HJURP, MCM6, POLE2, LSM6, DBF4, CCNA2, CXCL13, FANCI, DSCC1, SRSF7, YKT6, PRC1,
GEM, DKK1, FANCG, KIF11, PHLDA1, ATAD2, NUP85, HMGB2, ZWINT, UBE2C, KIF15, GABRP, TYMS, MYC, RAD51AP1, PCNA, C2CD5, NUP62, DUSP2, NETO2, IGFBP2, GINS1, DUSP6, HELLS, DUT,
CDC6, GINS2, RPS4Y1, NET1, STX1A, UNG, CCNF, LIG1, PHLDA2, EXT1, CHEK2, FOXM1, PARP2, RRM2, ETV1, MCM2, RFC5, MYBL1, CCND1, TMPO, TOP2A, ETV5, TIMELESS, NEMP1, SERPINE1,
MAD2L1, MCM5, CDK1, E2F2, MSH2, RFC2, SMC4, ASF1B, MYO10, PCLAF, RFC3, FEN1, PNP, LIF, NCAPG2, EZH2, POLR1G, MELK, CXCL9, FOSL1, CDC25A, ABHD2, EFHD2, HNRNPAB, NASP,
RFC4, ALDH1A3, SLC16A3, MCM10, CAMK2N1
